CRCGN017_MCF10A.TP53.M_24H:O21
Homo sapiens, Harmonizome dataset Carcinogenome Chemical Perturbation Carcinogenicity Signatures

1-naphthylamine 11.41 um perturbation at 24 h in MCF10A.TP53.M (Carcinogenome)

Set type: small molecule perturbation
Association: gene-small molecule perturbation associations by differential expression of gene following small molecule perturbation
Measurement: gene expression by L1000 assay

Increased expression (1000):
MMP2, DNMT3A, WASHC5, SLC27A3, SSBP2, TGFB3, ZNF586, PLA2G4A, DFFA, IFNAR1, CNTN5, HYOU1, ACVRL1, ARMCX4, ZNF423, PPARG, AURKB, MAST2, GNG13, TENT4A, NINL, FSD1, NTNG2, GNAT3, GALR3,
DCC, LINC02854, CEP72, UCP1, ZNF135, FUT1, TP73, MYL9, UPK2, PPP1R13B, CIAO3, PIK3CA, EPHA7, TMEM143, CUZD1, PMM2, OR10J1, GNGT2, XDH, OR1A2, TRHR, ZNF221, BACH2, CA7, TIMP2,
TACR3, IKZF2, ZNF682, BUB1B, ANO2, CPE, OR2S2, NRDE2, SNX7, STAP2, LRIT1, FAM76A, HCN4, ADAMTS6, SUPV3L1, FGF23, ADTRP, OR2H1, SLC7A4, FZD1, GJD3, GUCA2B, ETS1, ARL4C, ZNF154,
TEDC2, CCDC177, NEUROG2, TREML2, KMT2D, MEST, SOX1, APOL5, PRKCE, POU3F3, TREM2, CAPN11, GRB7, NEUROD1, NAA11, MMP27, DBF4B, B3GALT5, LUZP4, MSR1, ZNF549, GPR21, PTTG2, B3GALT1, USH2A,
DOT1L, CLDN17, GJA5, ZNF440, PLA2G2E, CHRM4, RPS6KA6, SPIN2A, ZFPM2, POU6F2, ANGPTL2, FOXE3, FAM135A, BMP10, GPRC5D, SLC28A3, H4C7, PCDHA2, DKK2, CNTFR, KCNA1, ZNF273, FBXW10B, GPR173, ZNF215,
PRSS16, OR11A1, ACVR2B, ATP6V1B1, MYO15A, ZIC3, DCAF1, PITPNM3, PCDHA9, C8G, DHRS9, IFNA8, GFM1, SLC16A5, CCR3, LATS1, PRRG3, CLDN14, ZNF343, VENTX, CAMK1D, AANAT, CD40, ADAMTS20, PPOX,
RAB40A, OPN1MW3, CERK, OR2C1, OR2B6, IKZF3, SLC27A6, CEP164, AJAP1, ARID5B, ZNF667, CCL15, GPR63, INSRR, SRY, ZNF471, IFNA16, PYY, SH2D3C, GCG, FSCN2, NMBR, KLHL35, KIR3DL1, PAX1,
CDX4, IFNA7, GRM6, PRDM9, PPP1R14D, ADAMTS12, RBFOX2, OR2B2, NFATC4, ETV3, DIPK2B, TBCEL, MGAM2, RHBDL1, TEF, EPHB1, XCR1, INSM1, ZFP69B, FGFR2, TRIM45, CRELD2, SSTR4, VN1R1, PRDM14,
GPR12, PDE6H, RTN2, TAS2R10, P2RY4, PRKG1, PPARGC1B, ZNF550, PDE6B, PLEKHM1, MAGIX, TEX12, OR2W1, IFNA1, GJA9, S100A5, GUCY2F, THAP9, SIGLEC9, COL4A4, GALR2, TNFRSF11A, RPGRIP1, FLT4, WNT7B,
ENTREP2, S1PR5, LGALS13, KCNJ14, KCNK13, ADAM21, TAS2R3, MYO3A, MSH4, DIPK1A, CCNH, TSPAN2, EPHA3, CRB1, ADGRE3, PAQR5, IFNA5, ABL2, MTNR1A, ST8SIA2, DEFA4, CHST5, H2BC21, ZSCAN9, OR10H2,
MLNR, EBF2, BICDL1, KIAA0408, BNC2, OR1E1, FGF16, TRABD, SOX14, EPB41L4A, PIBF1, SHB, GDF9, GLI2, GPR50, H2BC17, CLXN, PLA2G2F, DUSP21, IFT54, MICAL3, RFX3, SEMA3D, RASA2, SCIN,
TAAR2, DCSTAMP, APOBR, TRIM46, EXO5, ZNF74, FNDC11, RAD21L1, CLCN6, NPVF, TMEM223, ST7L, TEX15, LRRC3, CHRM5, ZNF232, SERPINI2, KISS1, TESK1, MC5R, IFT74, AMELX, CCNP, OPN1SW, OCM2,
OPRK1, AVPR1A, PDE12, HOXD3, BMP5, DYNC2H1, A4GNT, CMA1, RNF17, MUC2, PLAA, PLA2R1, OR7E24, RASL10A, NACAD, GNAT2, PACS1, SLC24A4, CACNA1H, FGF18, HSPA6, ZNF391, AP3B2, TBL1Y, THPO,
TSHB, NHERF4, ADCYAP1, TLL1, TFDP3, KCNH6, CYP4B1, SLC8A2, GTPBP10, CD200R1, KCNE1, SH3PXD2A, ZNF81, RIC3, IMPG2, TULP1, VHL, EPB41L5, TUBAL3, GNRHR, LHX3, RASSF8, NHLH2, KCNK12, SCRT1,
OR3A1, MAPK12, COQ8B, RGCC, DOP1B, AQP8, ZNF780B, TRPC5, PBOV1, FOXD3, OR2J2, SLC9A3, LRRK1, FGF5, ACR, NEU3, COL9A1, NTRK1, CHAC1, ARHGEF38, FABP4, CCL2, NPY4R2, RAD54L, USP29,
FGF22, IFNA2, SYNGR4, PEDS1, TREX2, SOCS2, CHRNB4, SPANXB1, OR2F2, EMILIN2, ADGB, ACOXL, SLC8A1, ZNF493, GSC2, NOX3, RAI14, GCNT4, KERA, NIT1, SCN8A, NPHP1, BFSP2, ZNF250, ACTL8,
CSF1, TAS2R13, INTS1, RBM41, EFNA5, ZNF407, CA4, ZNF778, KRT37, BCL2L11, GABRA4, SSTR2, ZFP37, KIF24, KIF26B, ANGPT4, CFAP46, PCDHGA1, PAX3, SLC5A4, HCRTR1, BMP4, GHSR, ICAM5, TBR1,
PLCL1, UVRAG, SIRT6, ZNF674, HHLA1, DOK5, CAPN5, CCDC82, TNFSF18, H2AP, TRPC6, TNP2, RAVER2, TNFRSF17, ZNF329, OR12D3, PTK2B, KCNB2, MOB3B, MCHR1, ZKSCAN4, LOC100996750, OMP, CCNJL, IL12RB1,
NTN1, CYLC2, GPR68, NOVA2, SLC22A14, FAM13C, DNAJC17, HOXB8, MTOR, MYOZ3, TM4SF5, TAS2R7, CFAP68, MMP25, EPAS1, OR5I1, TMPRSS5, CENPQ, AIFM2, SP4, ZNF80, SALL2, WNT3, BRINP1, CHRM2,
MEP1B, PRDM5, USP53, ZNF362, CHST4, PPARA, RAG2, HOXD12, CEP162, FFAR3, PCDHGB5, ARR3, GHRHR, DLK2, TSSK1B, LAP3, CLDN16, MBTD1, SNTG2, PCDH11X, CALCR, HOXD9, PCDHGA11, CCR9, AMT,
CTAGE1, AIPL1, CLIC2, SCN2A, RGL4, CABP5, ZNF814, TAS2R16, EMX1, ZNF345, TRMT9B, PLAAT2, PARP11, INHBC, HIC2, TOP3B, CFAP43, ZNF287, KIRREL1, DNAH17, PDHA2, IL25, ALX4, ZNF585B, B3GNT3,
EDN2, CDKL5, AQP7, GRIK4, TAS2R1, P2RX6, DND1, ERN1, PDE6C, ERBB4, TULP2, TAF6L, SCN3A, CLTCL1, IMPG1, MSANTD3-TMEFF1, SPICE1, GCM2, SDHA, PCDHB8, KLRC4, GUCY2D, DNAAF3, EFR3B, OR2J3,
NR2E3, CHD7, PAPOLB, BEND5, TNN, MYO1D, SSX1, CHRNA6, CLIC5, ZBED4, CEACAM8, DNASE1, PRAMEF12, DAGLA, WRNIP1, SORCS3, TP53I11, POU4F3, NTF3, CEP41, SPATA17, PLEKHG5, HID1, CCR8, CNGA1,
MIMS2, ANKRD1, EXT1, RXFP3, HLX, GJA3, BTC, ZNF816, MOCS1, TAAR5, POU1F1, IL36R, COL8A1, CATSPERG, NOTCH4, PRKCG, MAGEC3, DPYSL4, ZNF235, GPX5, OR1D4, DYNC2I1, PURG, G6PC2, NEUROD2,
ZNF559-ZNF177, GABRQ, NAA40, TRIM10, KIR2DL4, DNAI4, TPH1, NEUROG3, MRLN, PIK3R5, IFNA21, GLT8D2, KRTAP2-3, CD177, POLM, DNAH2, MC3R, GH1, TMEM39B, GSDMB, FSHR, KCNK5, BCOR, CDHR5, STARD5,
ZNF675, RUSC2, ZNF821, SMIM40, TFDP2, GDPD3, RCVRN, ATOH1, WDR7, FOXH1, JCAD, GLRA3, KIAA1549L, ZNF34, SERPINA6, LRRC19, ZIC4, HYDIN, PSPN, NOL10, NOX4, OR2F1, PELI1, LGALS12, KRT36,
TAS2R4, ZNF214, OGN, PAX7, GRIK3, VWA7, PCDHGC3, ANGPTL8, GPR85, TP53I3, WNT2B, ZNF701, CEACAM4, SLC52A1, CCDC121, PRODH, KRT32, IGHMBP2, GNAT1, ZNF157, ZNF334, GLRA1, DOC2B, NHERF2, CMKLR2,
COL8A2, HRH4, GRM7, CPA1, KDR, LMAN1L, GDF10, CABP2, STON1, IAPP, ST8SIA3, CEP170B, LINC02210-CRHR1, NSUN7, BTG4, DHX8, ADAMTSL4, MYH1, RPS6KA2, FCHO1, NPAP1, OR10H3, ZNF253, VAV2, SPATA6L,
FN3K, JPH3, TRIB1, GAGE1, LRTM1, TRPC3, PRR14L, ZNF835, ATRNL1, AGBL3, CSH2, PGLYRP1, SPMAP2, PEX26, TCP10L, ESM1, CHRNB3, ANGPT2, GABRA3, RHD, PRR3, LPAR6, SOX21, FOXB1, STXBP5L,
INA, FAT4, DPYSL3, BRSK2, PKD2L1, ZBTB3, LBX1, RNF31, CRHR2, WDR70, IFNW1, OR7A10, KLRG1, MLLT1, INSL6, PAGE1, BMX, ARNT2, SLC22A13, UGT1A8, DGCR8, PCDHGA8, SAMD4B, SCAMP5, ARHGAP28,
ADRA2B, MACO1, DIAPH3, PPIAL4H, HTR7, GRIA4, MMP24, EGF, FUT6, HAPLN2, HOXD11, GRIN2B, RNF186, ZNF551, IL3, TLX2, DOK3, INHBE, GPR15, ZNF749, N4BP3, BNC1, CATSPERB, CNTNAP3B, FABP6,
HMGCS2, ACP3, SETDB1, THRB, CACNA1C, NPBWR2, ZNF696, CRABP2, TNNI3, MS4A12, LOC102723996, MC1R, PARPBP, OVOL3, BMP15, IL17F, PPEF2, PRDM11, FEZF2, CELA3A, HOXD1, TLR7, DNAJC28, BEST2, PREX2,
CSHL1, CACNA1G, MAGEB4, FOLR3, CRYBA2, KRTAP1-3, GFOD2, BEAN1, AFDN, OR7C2, ZNF548, SCGB1D2, TRPC7, EMCN, HMHB1, LAMB4, H1-1, NDUFAF5, TAPT1, ZNF234, TDRKH, DRD3, CYSLTR1, HSPB3, TAS2R8,
SPATA7, ZNF132, HOXB1, ZNF606, SCN7A, GOLGA6B, DOCK3, SPO11, TAS2R9, SLC7A2, NEB, MUC16, MEF2B, IGF1, CHP2, NEUROD4, ARHGAP4, CLEC4E, SHH, SYCP1, SPATA1, SPATA31A3, COLQ, CDY1, OVOL1,
EFNA2, ZZEF1, PCDHA6, GCGR, PPP1R3A, NIPSNAP3B, SCAPER, KRTAP9-9, MILR1, ZNG1A, ADGRA2, TSHR, ZNF839, CRTAC1, SEMA3E, AMOT, C5AR2, GRAPL, GPR132, AFAP1, ZNF141, TTC22, SIRT4, LOC100652777, KALRN,
RUNX1T1, SMIM5, MMP15, MKRN3, ANKRD34C, SOX11, AVPR2, PPP2R3B, GK2, GJA8, FANCE, P2RX3, AOC2, HTR1A, NRL, GPR135, SPAM1, MZB1, CLCN2, CHAMP1, PPP4R4, TYW2, ELOA2, CASS4, CBLN1,
ADM2, FAABTP, NHLH1, GRIN2A, CCR6, RARRES2, MYH7, PDE10A, SENP7, MAP3K11, THEMIS2, MYEF2, THBS3, ARSA, GUCA2A, SCN4A, TUB, PDE6A, ADAM30, CTSD, KLF8, TEP1, NANOS2, LOC102725023, BRD9,
GABRG3, SNX13, TERT, EYA3, RFNG, MYO1A, PRAMEF10, ADAM18, ZNF331, KCNC1, VARS1, PMFBP1, ADRA1D, HSD11B2, TSKS, PDYN, NID1, PLEKHG6, MTMR7, SLC6A12, KCNC4, TTC21B, ANP32D, LMTK2, OBSCN,
ONECUT1, MMRN2, CBX2, ITSN1, IFNA10, PAX8, CCL7, FOXF2, FBXO24, ALAS1, FAM90A1, CNGB1, ADORA2B, H3-4, PLSCR2, LYZL6, MAPK8, PPEF1, PACC1, TRIM15, CDON, ZNF318, SH2D3A, CCKAR, ADAP2,
CELA2B, PI4KA, FZD8, ABCF1, MYCT1, KLRF1, CLCA4, PTGDR2, AGPAT4, ZNF155, IL12A, STEEP1, RPGRIP1L, LHCGR, ADAM11, PROP1, CASP5, TBX5, ZFYVE26, HTR3B, AMH, DRP2, MROH9, FOXC2, ZBTB7C

Decreased expression (147):
DNM1L, UFM1, CD81, ANXA2, OXA1L, DYNLT3, TM9SF3, DNTTIP2, NUSAP1, CD44, IGFBP7, NPC2, LRPAP1, RAI1, DNAJA3, CHPT1, HSPA1A, DYNLRB1, TATDN2, CTSL, PPP2R3C, DENR, SLC35B1, CRYL1, SACM1L,
PCDHB16, YARS2, CRTAP, SKIC2, SLC46A3, AKR7A2, INTS13, ARL6IP1, ATP6V0E1, TMBIM6, NDUFAF1, ERGIC2, ODAM, MRPS33, NPR2, CAPNS1, GLB1, RPA3, RPN2, PTDSS1, PRPS2, ARL5A, POMP, B2M, HAT1,
TSR2, LARP4, MLEC, SERP1, P4HA2, UBE2NL, ACTR6, REEP5, THAP11, INPP1, ATP6V1B2, MGST2, RDH11, CST3, SETD1B, ARL6IP5, ATP13A2, ARFIP2, RPN1, CTSB, APOO, NUTF2, ALG6, PSPC1, S100A11,
TMEM109, SRSF9, NDUFA3, VAT1, RPL36AL, SRPRB, MSN, PRKAG1, HSPB8, COPZ1, ERP29, NIT2, CTSV, MICU2, TIMP1, TMEM147, RPS27L, CLTC, DRC9, FKBP3, POLR3K, TSC22D4, SETD3, CTNNBL1, BMAL2,
IER2, SACS, MRFAP1L1, PEBP1, PNKP, USP8, MGST3, TM9SF2, TUBB6, TOM1L1, CHMP4B, HDAC1, ETNPPL, DOLK, NEDD8, PIPOX, SMYD2, WASHC3, AKAP11, PPP1CA, LIMS1, GRWD1, INPP4B, ALDH9A1, NFS1,
FTL, OAT, USF2, MRPL57, RTRAF, SERPINB6, WDR1, SNX3, SAP18, ATP5PD, SSB, TRIAP1, MAN2B2, CKAP5, DCXR, RSAD1, NAP1L4, GOLGA7, PARP4, OLA1, NRDC, PHF11
